Ropivacaine (hydrochloride monohydrate)_A-427
Homo sapiens, Harmonizome dataset Tahoe Therapeutics Tahoe 100M Perturbation Atlas

Ropivacaine (hydrochloride monohydrate) perturbation in A-427 cell line (Tahoe Therapeutics)

Set type: drug perturbation
Association: gene-drug perturbation associations by differential expression of gene following drug perturbation
Measurement: gene expression by RNA-seq

Increased expression (100):
- RPS27A (ribosomal protein S27a)
- HSP90AB1 (heat shock protein 90 alpha family class B member 1)
- UBC (ubiquitin C)
- VIM (vimentin)
- NPM1 (nucleophosmin 1)
- SLC2A3 (solute carrier family 2 member 3)
- EEF2 (eukaryotic translation elongation factor 2)
- AHNAK (AHNAK nucleoprotein)
- EIF4A2 (eukaryotic translation initiation factor 4A2)
- CTNNA1 (catenin alpha 1)
- TXNRD1 (thioredoxin reductase 1)
- PCBP2 (poly(rC) binding protein 2)
- ASPH (aspartate beta-hydroxylase)
- HSPA9 (heat shock protein family A (Hsp70) member 9)
- ZBTB20 (zinc finger and BTB domain containing 20)
- DNAJC5 (DnaJ heat shock protein family (Hsp40) member C5)
- UAP1 (UDP-N-acetylglucosamine pyrophosphorylase 1)
- SET (SET nuclear proto-oncogene)
- MARCHF4 (membrane associated ring-CH-type finger 4)
- NAP1L1 (nucleosome assembly protein 1 like 1)
- SFPQ (splicing factor proline and glutamine rich)
- TPM3 (tropomyosin 3)
- BCAS3 (BCAS3 microtubule associated cell migration factor)
- RPS12 (ribosomal protein S12)
- ARL15 (ARF like GTPase 15)
- ENO1 (enolase 1)
- KDM3A (lysine demethylase 3A)
- RPS3 (ribosomal protein S3)
- VMP1 (vacuole membrane protein 1)
- NFAT5 (nuclear factor of activated T cells 5)
- ARB2A (ARB2 cotranscriptional regulator A)
- SPTBN1 (spectrin beta, non-erythrocytic 1)
- POLR2A (RNA polymerase II subunit A)
- ZNF292 (zinc finger protein 292)
- RPL37A (ribosomal protein L37a)
- EXOC6B (exocyst complex component 6B)
- WSB1 (WD repeat and SOCS box containing 1)
- DYNC1H1 (dynein cytoplasmic 1 heavy chain 1)
- JUN (Jun proto-oncogene, AP-1 transcription factor subunit)
- XPOT (exportin for tRNA)
- EZR (ezrin)
- PDIA4 (protein disulfide isomerase family A member 4)
- APLP2 (amyloid beta precursor like protein 2)
- HSPA5 (heat shock protein family A (Hsp70) member 5)
- CALR (calreticulin)
- ARHGEF10 (Rho guanine nucleotide exchange factor 10)
- CRIM1 (cysteine rich transmembrane BMP regulator 1)
- PACS1 (phosphofurin acidic cluster sorting protein 1)
- SQSTM1 (sequestosome 1)
- PREPL (prolyl endopeptidase like)
- ARL6IP1 (ARL6 interacting reticulophagy regulator 1)
- HSPA8 (heat shock protein family A (Hsp70) member 8)
- FMNL2 (formin like 2)
- CHD4 (chromodomain helicase DNA binding protein 4)
- EIF3B (eukaryotic translation initiation factor 3 subunit B)
- MARCHF6 (membrane associated ring-CH-type finger 6)
- DDX3X (DEAD-box helicase 3 X-linked)
- KDM2A (lysine demethylase 2A)
- DCAF6 (DDB1 and CUL4 associated factor 6)
- FGFR1 (fibroblast growth factor receptor 1)
- PEG10 (paternally expressed 10)
- MIB1 (MIB E3 ubiquitin protein ligase 1)
- APP (amyloid beta precursor protein)
- ANKRD36 (ankyrin repeat domain 36)
- SPDYA (speedy/RINGO cell cycle regulator family member A)
- ITSN2 (intersectin 2)
- CEP250 (centrosomal protein 250)
- ELF2 (E74 like ETS transcription factor 2)
- CARD16 (caspase recruitment domain family member 16)
- LOC112694756 (uncharaterized LOC112694756)
- AKAP13 (A-kinase anchoring protein 13)
- PCBP3 (poly(rC) binding protein 3)
- RPL15 (ribosomal protein L15)
- CHD7 (chromodomain helicase DNA binding protein 7)
- ZNF148 (zinc finger protein 148)
- ZNF638 (zinc finger protein 638)
- HNRNPH3 (heterogeneous nuclear ribonucleoprotein H3)
- CCNY (cyclin Y)
- PIK3CA (phosphatidylinositol-4,5-bisphosphate 3-kinase catalytic subunit alpha)
- EIF3A (eukaryotic translation initiation factor 3 subunit A)
- CAMKMT (calmodulin-lysine N-methyltransferase)
- GJA1 (gap junction protein alpha 1)
- SSH2 (slingshot protein phosphatase 2)
- CLPTM1L (CLPTM1 like)
- RAPGEF2 (Rap guanine nucleotide exchange factor 2)
- ATP11A (ATPase phospholipid transporting 11A)
- NSUN6 (NOP2/Sun RNA methyltransferase 6)
- RHOA (ras homolog family member A)
- ST3GAL6 (ST3 beta-galactoside alpha-2,3-sialyltransferase 6)
- HNRNPUL2 (heterogeneous nuclear ribonucleoprotein U like 2)
- XPO1 (exportin 1)
- PRKN (parkin RBR E3 ubiquitin protein ligase)
- AKT3 (AKT serine/threonine kinase 3)
- GIGYF2 (GRB10 interacting GYF protein 2)
- USP9X (ubiquitin specific peptidase 9 X-linked)
- YTHDC1 (YTH N6-methyladenosine RNA binding protein C1)
- OGA (O-GlcNAcase)
- NCOA1 (nuclear receptor coactivator 1)
- PLK2 (polo like kinase 2)
- MYL6 (myosin light chain 6)

Decreased expression (100):
- GAPDH (glyceraldehyde-3-phosphate dehydrogenase)
- NLGN1 (neuroligin 1)
- SEMA3A (semaphorin 3A)
- HSP90AA1 (heat shock protein 90 alpha family class A member 1)
- RPL35A (ribosomal protein L35a)
- RPS6 (ribosomal protein S6)
- ACTG1 (actin gamma 1)
- ALDH1A1 (aldehyde dehydrogenase 1 family member A1)
- MYL12B (myosin light chain 12B)
- MKI67 (marker of proliferation Ki-67)
- EGR1 (early growth response 1)
- BCHE (butyrylcholinesterase)
- NHSL1 (NHS like 1)
- KPNB1 (karyopherin subunit beta 1)
- TPI1 (triosephosphate isomerase 1)
- PFN1 (profilin 1)
- TPT1 (tumor protein, translationally-controlled 1)
- RPS21 (ribosomal protein S21)
- HMGA1 (high mobility group AT-hook 1)
- TUBA1B (tubulin alpha 1b)
- ROBO2 (roundabout guidance receptor 2)
- RAB7A (RAB7A, member RAS oncogene family)
- TUBB (tubulin beta class I)
- RPLP1 (ribosomal protein lateral stalk subunit P1)
- SEMA3C (semaphorin 3C)
- ATP5F1B (ATP synthase F1 subunit beta)
- HMGA2 (high mobility group AT-hook 2)
- PSMA7 (proteasome 20S subunit alpha 7)
- RPL19 (ribosomal protein L19)
- RPS19 (ribosomal protein S19)
- YBX3 (Y-box binding protein 3)
- SMC4 (structural maintenance of chromosomes 4)
- LRPPRC (leucine rich pentatricopeptide repeat containing)
- CNRIP1 (cannabinoid receptor interacting protein 1)
- NUCKS1 (nuclear casein kinase and cyclin dependent kinase substrate 1)
- RPL11 (ribosomal protein L11)
- TAS2R14 (taste 2 receptor member 14)
- RPS14 (ribosomal protein S14)
- LRRTM4 (leucine rich repeat transmembrane neuronal 4)
- RPL34 (ribosomal protein L34)
- PDGFC (platelet derived growth factor C)
- MGAT4C (MGAT4 family member C)
- SERPINB2 (serpin family B member 2)
- PA2G4 (proliferation-associated 2G4)
- SMURF2 (SMAD specific E3 ubiquitin protein ligase 2)
- IFIH1 (interferon induced with helicase C domain 1)
- PCDH7 (protocadherin 7)
- GCG (glucagon)
- RPLP0 (ribosomal protein lateral stalk subunit P0)
- RPS23 (ribosomal protein S23)
- TMEM123 (transmembrane protein 123)
- CELF2 (CUGBP Elav-like family member 2)
- USP14 (ubiquitin specific peptidase 14)
- HMGB1 (high mobility group box 1)
- AREG (amphiregulin)
- GNAS (GNAS complex locus)
- TFPI (tissue factor pathway inhibitor)
- CCN2 (cellular communication network factor 2)
- RPS24 (ribosomal protein S24)
- EIF4G2 (eukaryotic translation initiation factor 4 gamma 2)
- RPLP2 (ribosomal protein lateral stalk subunit P2)
- CBX3 (chromobox 3)
- ZNF804A (zinc finger protein 804A)
- S100A10 (S100 calcium binding protein A10)
- TENM3 (teneurin transmembrane protein 3)
- DLC1 (DLC1 Rho GTPase activating protein)
- NCAPD2 (non-SMC condensin I complex subunit D2)
- CUBN (cubilin)
- TUBA1C (tubulin alpha 1c)
- YWHAB (tyrosine 3-monooxygenase/tryptophan 5-monooxygenase activation protein beta)
- MSRB3 (methionine sulfoxide reductase B3)
- RPL12 (ribosomal protein L12)
- YBX1 (Y-box binding protein 1)
- ADGRG6 (adhesion G protein-coupled receptor G6)
- CDH12 (cadherin 12)
- YAP1 (Yes1 associated transcriptional regulator)
- LOC102724023 (glutamine amidotransferase class 1 domain containing 3B)
- KIF18B (kinesin family member 18B)
- HSPB1 (heat shock protein family B (small) member 1)
- SRGAP1 (SLIT-ROBO Rho GTPase activating protein 1)
- CENPF (centromere protein F)
- TGM2 (transglutaminase 2)
- TBCA (tubulin folding cofactor A)
- PTMS (parathymosin)
- RPS26 (ribosomal protein S26)
- RPS15 (ribosomal protein S15)
- CHCHD2 (coiled-coil-helix-coiled-coil-helix domain containing 2)
- PDE4D (phosphodiesterase 4D)
- ERRFI1 (ERBB receptor feedback inhibitor 1)
- RPS13 (ribosomal protein S13)
- HSPD1 (heat shock protein family D (Hsp60) member 1)
- IMMP2L (inner mitochondrial membrane peptidase subunit 2)
- CDK6 (cyclin dependent kinase 6)
- ANKRD12 (ankyrin repeat domain 12)
- CALM2 (calmodulin 2)
- MTAP (methylthioadenosine phosphorylase)
- NAA15 (N-alpha-acetyltransferase 15, NatA auxiliary subunit)
- FTL (ferritin light chain)
- VCL (vinculin)
- KIF4A (kinesin family member 4A)
